EWP-815
Homo sapiens, Enrichr library Proteomics Drug Atlas 2023

Set type: proteins whose abundance changes after treatment with a compound
Resource: https://www.nature.com/articles/s41587-022-01539-0

Up-regulated or higher (149):
- NFU1 (NFU1 iron-sulfur cluster scaffold)
- GLDC (glycine decarboxylase)
- KLF4 (KLF transcription factor 4)
- NOL3 (nucleolar protein 3)
- TPGS2 (tubulin polyglutamylase complex subunit 2)
- SRSF8 (serine and arginine rich splicing factor 8)
- CCDC158 (coiled-coil domain containing 158)
- TNNI3 (troponin I3, cardiac type)
- SOD1 (superoxide dismutase 1)
- NEU3 (neuraminidase 3)
- RND3 (Rho family GTPase 3)
- ADCY7 (adenylate cyclase 7)
- BID (BH3 interacting domain death agonist)
- CSTF2 (cleavage stimulation factor subunit 2)
- ASB13 (ankyrin repeat and SOCS box containing 13)
- SMPD1 (sphingomyelin phosphodiesterase 1)
- MT2A (metallothionein 2A)
- SESN2 (sestrin 2)
- CCDC18 (coiled-coil domain containing 18)
- RBM48 (RNA binding motif protein 48)
- F13A1 (coagulation factor XIII A chain)
- F5 (coagulation factor V)
- SPRTN (SprT-like N-terminal domain)
- ATP5PF (ATP synthase peripheral stalk subunit F6)
- HMOX1 (heme oxygenase 1)
- UBXN2B (UBX domain protein 2B)
- FBXO46 (F-box protein 46)
- PRDM15 (PR/SET domain 15)
- H1-0 (H1.0 linker histone)
- CCDC66 (coiled-coil domain containing 66)
- GON7 (GON7 subunit of KEOPS complex)
- ZNF761 (zinc finger protein 761)
- ZFP36 (ZFP36 zinc finger CCCH-type)
- VTN (vitronectin)
- BCDIN3D (BCDIN3 domain containing RNA methyltransferase)
- UBQLN2 (ubiquilin 2)
- AMOTL2 (angiomotin like 2)
- UQCRH (ubiquinol-cytochrome c reductase hinge protein)
- SLC30A1 (solute carrier family 30 member 1)
- VMA12 (vacuolar ATPase assembly factor VMA12)
- NEK2 (NIMA related kinase 2)
- MYL6 (myosin light chain 6)
- NUCB1 (nucleobindin 1)
- RAD23A (RAD23 nucleotide excision repair protein A)
- MARCHF7 (membrane associated ring-CH-type finger 7)
- SLC25A44 (solute carrier family 25 member 44)
- MED8 (mediator complex subunit 8)
- FAM241B (family with sequence similarity 241 member B)
- BRWD3 (bromodomain and WD repeat domain containing 3)
- EIF4EBP2 (eukaryotic translation initiation factor 4E binding protein 2)
- NR4A2 (nuclear receptor subfamily 4 group A member 2)
- F2 (coagulation factor II, thrombin)
- HYPK (huntingtin interacting protein K)
- JMJD4 (jumonji domain containing 4)
- RIOX1 (ribosomal oxygenase 1)
- CDKN1B (cyclin dependent kinase inhibitor 1B)
- TNNC2 (troponin C2, fast skeletal type)
- CCN2 (cellular communication network factor 2)
- MYO15B (myosin XVB)
- TIMM10 (translocase of inner mitochondrial membrane 10)
- VCF1 (VCP nuclear cofactor family member 1)
- H1-4 (H1.4 linker histone, cluster member)
- CALM2 (calmodulin 2)
- CEBPA (CCAAT enhancer binding protein alpha)
- TNKS2 (tankyrase 2)
- IFRD1 (interferon related developmental regulator 1)
- ARG2 (arginase 2)
- HSPA1A (heat shock protein family A (Hsp70) member 1A)
- ADIRF (adipogenesis regulatory factor)
- DOHH (deoxyhypusine hydroxylase)
- MT1X (metallothionein 1X)
- BCAS2 (BCAS2 pre-mRNA processing factor)
- ENY2 (ENY2 transcription and export complex 2 subunit)
- C1QTNF3 (C1q and TNF related 3)
- JAK2 (Janus kinase 2)
- GXYLT1 (glucoside xylosyltransferase 1)
- PPP1R26 (protein phosphatase 1 regulatory subunit 26)
- WSB2 (WD repeat and SOCS box containing 2)
- NR4A1 (nuclear receptor subfamily 4 group A member 1)
- BOLA1 (bolA family member 1)
- BAG3 (BAG cochaperone 3)
- MLH3 (mutL homolog 3)
- ARL14EPL (ARF like GTPase 14 effector protein like)
- SNAI1 (snail family transcriptional repressor 1)
- ZNF92 (zinc finger protein 92)
- FAM219A (family with sequence similarity 219 member A)
- NIPA1 (NIPA magnesium transporter 1)
- CHCHD4 (coiled-coil-helix-coiled-coil-helix domain containing 4)
- HSPA6 (heat shock protein family A (Hsp70) member 6)
- ZSCAN31 (zinc finger and SCAN domain containing 31)
- NR1D1 (nuclear receptor subfamily 1 group D member 1)
- MED10 (mediator complex subunit 10)
- MISP3 (MISP family member 3)
- ZNF273 (zinc finger protein 273)
- KCTD12 (potassium channel tetramerization domain containing 12)
- NECTIN3 (nectin cell adhesion molecule 3)
- MT1E (metallothionein 1E)
- PPP1R14B (protein phosphatase 1 regulatory inhibitor subunit 14B)
- NUP62 (nucleoporin 62)
- INHBA (inhibin subunit beta A)
- JUN (Jun proto-oncogene, AP-1 transcription factor subunit)
- GFOD1 (Gfo/Idh/MocA-like oxidoreductase domain containing 1)
- EVA1C (eva-1 homolog C)
- TSPAN4 (tetraspanin 4)
- FANCE (FA complementation group E)
- COMMD9 (COMM domain containing 9)
- TIMP3 (TIMP metallopeptidase inhibitor 3)
- CKM (creatine kinase, M-type)
- ATF3 (activating transcription factor 3)
- PRMT2 (protein arginine methyltransferase 2)
- NR1D2 (nuclear receptor subfamily 1 group D member 2)
- CLTA (clathrin light chain A)
- MCFD2 (multiple coagulation factor deficiency 2, ER cargo receptor complex subunit)
- NEB (nebulin)
- MXRA7 (matrix remodeling associated 7)
- HM13 (histocompatibility minor 13)
- KPTN (kaptin, actin binding protein)
- OSER1 (oxidative stress responsive serine rich 1)
- HSD11B2 (hydroxysteroid 11-beta dehydrogenase 2)
- CCPG1 (cell cycle progression 1)
- TNFSF9 (TNF superfamily member 9)
- USP18 (ubiquitin specific peptidase 18)
- CCDC57 (coiled-coil domain containing 57)
- HMGN3 (high mobility group nucleosomal binding domain 3)
- H1-5 (H1.5 linker histone, cluster member)
- THBS1 (thrombospondin 1)
- UBQLN1 (ubiquilin 1)
- MIEN1 (migration and invasion enhancer 1)
- CLTB (clathrin light chain B)
- BRD9 (bromodomain containing 9)
- ZNF316 (zinc finger protein 316)
- MT1F (metallothionein 1F)
- CYP27B1 (cytochrome P450 family 27 subfamily B member 1)
- UBXN2A (UBX domain protein 2A)
- CLU (clusterin)
- SLC43A3 (solute carrier family 43 member 3)
- SLC10A4 (solute carrier family 10 member 4)
- MYZAP (myocardial zonula adherens protein)
- CCNC (cyclin C)
- DNAH1 (dynein axonemal heavy chain 1)
- CLK1 (CDC like kinase 1)
- NAGS (N-acetylglutamate synthase)
- CBR1 (carbonyl reductase 1)
- RNASE4 (ribonuclease A family member 4)
- DAP (death associated protein)
- AZIN1 (antizyme inhibitor 1)
- PLEK (pleckstrin)
- MAP3K9 (mitogen-activated protein kinase kinase kinase 9)
- C7 (complement C7)

Down-regulated or lower (147):
NDUFA3, MFHAS1, RNF41, SFR1, TMEM9, STOML1, ZNF729, RUSC2, RMDN2, SOX13, CLGN, RBP7, ZBED6, TRAK2, TFAP2E, PDCD4, H3C1, CERS4, ZNF511, ZC3H6, TRIM15, BCL3, MBOAT2, IER3IP1, AREL1,
EIF2B4, ALPK3, RTN1, SPINT2, MIB2, SELENOM, ADCY5, LDHD, TYSND1, M6PR, RNF223, RIN3, SPATA2, MTFR1, STK40, CTSV, RFX3, RAB27B, AZGP1, PCBP4, HLA-B, DNAL4, LZTS1, CDC26, CCDC112,
GABARAPL1, ONECUT3, FBXO44, SELENOW, NEMP2, ANKRD13D, DNM1, MSLN, DENND4B, PROS1, RFX7, ANKS6, WNK2, PAFAH1B2, ICOSLG, RARG, SLC61A1, LYRM1, ZG16B, MCTP2, FZD7, HYAL2, TMEM106B, SEMA3B, TFAP2C,
B2M, TSEN15, SHANK2, ZNF77, MRPS21, YIPF1, MRPL33, BAIAP2, MSRB2, MFAP3, TGFBR3, VWA5A, NMNAT3, LRP1, PLSCR3, FKBP14, ARHGEF35, CALU, IL17RA, AAMDC, ZNF600, SS18L1, HS3ST1, CRELD1, MTHFD2L,
MYH15, B9D1, LRP10, YBEY, INO80D, DST, DKK1, SLC29A2, IL17RB, PRNP, NADK, SAXO6, ARL2BP, DPYSL2, TPCN1, ZNF714, FSTL1, NDUFB11, RINL, MRC2, HSPA1L, SELENOI, IFITM3, ADAM22, CYBA,
ERG28, GUCD1, FRMPD1, BCO2, RAB37, ZNF524, NPHP1, KRT222, SLC25A28, ABTB1, ATP6V0D1, CELSR3, CSGALNACT2, AGTPBP1, SH2B2, SLC12A4, MYH2, LTBR, CD59, COMTD1, AFG1L, SIGMAR1
